# GSE100322 NRG1-Kdn Hs ThyroidPrimaryCells

Organism: Homo sapiens
Source: Enrichr library Diabetes Perturbations GEO 2022
Set type: genes differentially expressed in disease samples or models against controls
Resource: https://appyters.maayanlab.cloud/#/Gene_Expression_T2D_Signatures

Up-regulated or higher (89):
AANAT AMIGO3 BTBD16 CASP1 CD200R1L CFHR1 CLPS CRISP2 CSN2 CSRP3 CTAGE15 CXCR5 CYP4Z1 EN2 EPHA7 F8A3 FAM24A FAM25G FCN3 FRG2B GIMAP4 GIMAP6 GIMAP7 GNMT GOLGA6D
GTF2A1L HPR HS3ST6 IL17C IL38 IL4I1 ISL2 ITIH3 KCNA6 KCNK9 KLK15 KLK5 LCE3D LILRB3 MB MRAP2 MTTP NANOGNB NPB NRN1L OPN1MW OR10A4 OR10AC1 OR10G8 OR3A3
OR4F3 OR52B6 OR5H2 OR9A2 P2RY4 PATE3 PIGY PITX1 PLAC1 PMCH POTEE POU3F2 PRAMEF1 PRAMEF8 PRB2 PROKR1 RAD21L1 RASGRP2 RSPO2 SAMD7 SEMG1 SH2D1A SIX3 SLC9C2 SNX31
SPDYC SPRR2E STAP1 STMN4 TAS2R9 TBC1D3H TSPAN16 TXNDC8 TYROBP URGCP-MRPS24 WFDC13 WFDC5 WFDC8 ZIC1

Study: GSE100322
